Palmatine (chloride)_A-172
Homo sapiens, Harmonizome dataset Tahoe Therapeutics Tahoe 100M Perturbation Atlas

Palmatine (chloride) perturbation in A-172 cell line (Tahoe Therapeutics)

Set type: drug perturbation
Association: gene-drug perturbation associations by differential expression of gene following drug perturbation
Measurement: gene expression by RNA-seq

Increased expression (100):
CDH13, KCNQ5, NAV1, ADAMTS6, CACNA2D3, HNRNPA2B1, FN1, ABL2, RSAD2, EFNA5, COL5A1, MAP1B, ASPH, PLOD2, PTPN14, TRIO, VCL, DST, MACF1, ZC3HAV1, DOCK5, CANX, EXT1, HSP90AB1, HDAC9,
VEGFC, PLXNA2, RIGI, CRIM1, MAP4K4, TPM4, FLNA, EGFR, SMC4, MBNL1, SAMD9, SEPTIN9, DGKG, SLC39A11, LAMC1, FSTL1, TPM3, PBX3, CYTH3, MPRIP, PALM2AKAP2, HIVEP3, CD44, TEAD1, ANXA2,
IFIT3, DCLK2, SP100, HSP90AA1, SPTAN1, INTS6, SDCCAG8, PDLIM5, ZSWIM6, GLIS3, ALCAM, PCDH7, MCL1, PITPNC1, RASAL2, DCBLD2, CUX1, IGFN1, KIAA1549L, NEK7, IFIT2, PRSS23, STAT1, ANKRD11, DIAPH3,
TFPI, LRRC17, DNAJC5, MSN, EIF2AK2, ITGA2, IGF2BP2, IFIT1, DSPP, FMN2, SIPA1L3, DNMBP, SMAD3, BRIP1, RRM2, ERBIN, PDE4D, TRABD2B, WWTR1, KPNA4, XKR6, LRRFIP1, ADAM9, LPP, LDLRAD4

Decreased expression (100):
TMSB10, HSPA5, AKAP12, NDRG1, SERPINE1, FBN1, DLG1, KCNMA1, ABCA1, LOXL2, COL1A2, COL3A1, SOD2, VIM, SLC25A37, PTMA, SERPINE2, GPC6, MT2A, HSP90B1, SBF2, FTH1, GOLGA4, BHLHE40, SCD,
GAPDH, TMSB4X, P4HA2, DPYSL3, LOX, ZFP36L1, UBC, ELL2, HLA-B, STC1, EIF1, TPT1, MXI1, RPS6, IGFBP3, KDM3A, SH3BP5, RPL35A, OPTN, AKT3, TNFRSF10B, IRF2BP2, INSIG1, SPARC, S100A6,
THBS2, CD109, AUTS2, MDM2, GNAS, LRRC49, RPS24, ATP13A3, CSTB, SQSTM1, NAP1L1, MAP3K2, LMNA, OGA, S100A10, P4HA1, FTL, FNIP1, SLC39A14, RPS19, GARS1, WTAP, RNF168, SLC5A3, SLC6A6,
ERRFI1, WDFY1, POLR2A, SOX9, KLF7, C1D, PDIA3, UGCG, CD99, ZNF292, ARL4C, PLAUR, EPAS1, FRMD5, TMOD1, FNDC3B, NAMPT, RHOQ, CLU, MARCKS, ZBTB20, HLA-E, MMP12, COL6A2, NFKBIZ
